Expression In 24 Mon YAC128 HD Mice GSE18551
Homo sapiens, Enrichr library HDSigDB Human 2021

Study: GSE18551
Set type: gene signatures collected for Huntington's disease research
Resource: https://www.hdinhd.org/

Genes (10):
TMEM163, SFMBT2, WT1, SLC45A3, GPR101, ACTN2, EXPH5, ENPP1, DDIT4L, OTUD7B
